Organism: Homo sapiens
Source: Harmonizome dataset CMAP Signatures of Differentially Expressed Genes for Small Molecules
Set type: small molecule perturbation
Association: gene-small molecule associations by differential expression of gene following small molecule perturbation
Measurement: gene expression by microarray

Increased expression (98):
- ABCB6 (ATP binding cassette subfamily B member 6 (LAN blood group))
- ABCC3 (ATP binding cassette subfamily C member 3)
- ABCD4 (ATP binding cassette subfamily D member 4)
- ADAM20 (ADAM metallopeptidase domain 20)
- ALDH1L1 (aldehyde dehydrogenase 1 family member L1)
- ALDH3B2 (aldehyde dehydrogenase 3 family member B2)
- ALDOB (aldolase, fructose-bisphosphate B)
- AMACR (alpha-methylacyl-CoA racemase)
- ARTN (artemin)
- ATF6B (activating transcription factor 6 beta)
- BMP1 (bone morphogenetic protein 1)
- CA5BP1 (carbonic anhydrase 5B pseudogene 1)
- CACNB4 (calcium voltage-gated channel auxiliary subunit beta 4)
- CADM3 (cell adhesion molecule 3)
- CASR (calcium sensing receptor)
- CELP (carboxyl ester lipase pseudogene)
- CFHR4 (complement factor H related 4)
- CHRNA3 (cholinergic receptor nicotinic alpha 3 subunit)
- CNTN5 (contactin 5)
- CORO2B (coronin 2B)
- CSHL1 (chorionic somatomammotropin hormone like 1)
- CXXC4 (CXXC finger protein 4)
- DDR1-DT (DDR1 divergent transcript)
- ENTPD4 (ectonucleoside triphosphate diphosphohydrolase 4)
- ERO1B (endoplasmic reticulum oxidoreductase 1 beta)
- FAM131A (family with sequence similarity 131 member A)
- FBXW4P1 (F-box and WD repeat domain containing 4 pseudogene 1)
- FCER1A (Fc epsilon receptor Ia)
- FCMR (Fc mu receptor)
- FGF2 (fibroblast growth factor 2)
- FKBP10 (FKBP prolyl isomerase 10)
- FYB1 (FYN binding protein 1)
- GBP1 (guanylate binding protein 1)
- GDF5 (growth differentiation factor 5)
- GNAS (GNAS complex locus)
- GUCY1A2 (guanylate cyclase 1 soluble subunit alpha 2)
- H4C5 (H4 clustered histone 5)
- HEY2 (hes related family bHLH transcription factor with YRPW motif 2)
- HGF (hepatocyte growth factor)
- HOXA4 (homeobox A4)
- HSF4 (heat shock transcription factor 4)
- IFT54 (intraflagellar transport 54)
- IL4R (interleukin 4 receptor)
- INTS15 (integrator complex subunit 15)
- IRF5 (interferon regulatory factor 5)
- KCNJ15 (potassium inwardly rectifying channel subfamily J member 15)
- KCNMA1 (potassium calcium-activated channel subfamily M alpha 1)
- KLK2 (kallikrein related peptidase 2)
- KRT16 (keratin 16)
- LEFTY2 (left-right determination factor 2)
- LILRB3 (leukocyte immunoglobulin like receptor B3)
- LIMCH1 (LIM and calponin homology domains 1)
- LINC00260 (long independently transcribed non-coding RNA 260)
- LPCAT4 (lysophosphatidylcholine acyltransferase 4)
- MAP1A (microtubule associated protein 1A)
- MAPK7 (mitogen-activated protein kinase 7)
- MYL10 (myosin light chain 10)
- NCF1C (neutrophil cytosolic factor 1C (pseudogene))
- NR4A1 (nuclear receptor subfamily 4 group A member 1)
- OGFR (opioid growth factor receptor)
- OPLAH (5-oxoprolinase, ATP-hydrolysing)
- OSBP2 (oxysterol binding protein 2)
- PBXIP1 (PBX homeobox interacting protein 1)
- PCDH11Y (protocadherin 11 Y-linked)
- PDK2 (pyruvate dehydrogenase kinase 2)
- PER2 (period circadian regulator 2)
- PHAF1 (phagophore assembly factor 1)
- PIDD1 (p53-induced death domain protein 1)
- PKNOX2 (PBX/knotted 1 homeobox 2)
- PLXNA2 (plexin A2)
- PLXNC1 (plexin C1)
- PYY (peptide YY)
- RAB35 (RAB35, member RAS oncogene family)
- RAB3IL1 (RAB3A interacting protein like 1)
- RARG (retinoic acid receptor gamma)
- RETN (resistin)
- RHEB (Ras homolog, mTORC1 binding)
- RUNDC3A (RUN domain containing 3A)
- SARDH (sarcosine dehydrogenase)
- SERPINE1 (serpin family E member 1)
- SEZ6L (seizure related 6 homolog like)
- SLC11A1 (solute carrier family 11 member 1)
- SNX13 (sorting nexin 13)
- SULT1E1 (sulfotransferase family 1E member 1)
- SYBU (syntabulin)
- SYNE3 (spectrin repeat containing nuclear envelope family member 3)
- TBR1 (T-box brain transcription factor 1)
- TFPI (tissue factor pathway inhibitor)
- TGM2 (transglutaminase 2)
- TMPRSS4 (transmembrane serine protease 4)
- TNK2 (tyrosine kinase non receptor 2)
- TRPC1 (transient receptor potential cation channel subfamily C member 1)
- TSBP1 (testis expressed basic protein 1)
- TSKS (testis specific serine kinase substrate)
- XCR1 (X-C motif chemokine receptor 1)
- ZNF235 (zinc finger protein 235)
- ZNF358 (zinc finger protein 358)
- ZNF589 (zinc finger protein 589)

Decreased expression (100):
S100A4, PRPH, PLCB3, ZNF516, LIN7A, CCP110, TOPORS, ZNF428, CWF19L1, TIMM50, MORC3, RPAP1, MAGEA6, B3GALT4, PHLDA3, KIF13A, ZNF747, NLRX1, CADPS2, PIK3R2, GALK1, SPSB1, STX1A, MVD, SLC9A8,
MTERF1, ZBTB39, ZNF34, GUSBP3, HERC4, CST6, ZNF532, XRCC2, KMT5A, KLHL27, ATP6V0A4, RUSC2, FKBP5, TBCCD1, CCT6B, DUSP8, CCDC186, N4BP3, GPATCH2L, ERCC4, ACTR8, TNFSF9, TAF5L, KLC2, TCTA,
MICAL1, KDM8, KLK5, TAP1, KLHL2, STARD3, ARHGEF16, USB1, RPAIN, STARD5, IER3IP1, SAV1, NUDT18, PTP4A3, CLDN15, ZDHHC11, FRK, CCNO, TMEM242, GSTA4, GNAT2, THBS3, SCD5, WLS, CCZ1B,
ADAP2, KDM7A, ZNF652, TCP10L3, SLC3A1, ERCC6, KBTBD11, FERRY3, LOC100287590, GBP2, RASL11B, POPDC3, CLCN2, ADM, CAPRIN2, TUT1, BCAS1, EXO5, ACADSB, GINS4, IFT81, SNAPC2, ADGRG2, SAYSD1, ZNF573

Gene set: netilmicin-3524
